PRKCI
Homo sapiens, Harmonizome dataset LINCS L1000 CMAP CRISPR Knockout Consensus Signatures

protein kinase C, iota. This gene encodes a member of the protein kinase C (PKC) family of serine/threonine protein kinases. The PKC family comprises at least eight members, which are differentially expressed and are involved in a wide variety of cellular processes. This protein kinase is calcium-independent and phospholipid-dependent. It is not activated by phorbolesters or diacylglycerol. This kinase can be recruited to vesicle tubular clusters (VTCs) by direct interaction with the small GTPase RAB2, where this kinase phosphorylates glyceraldehyde-3-phosphate dehydrogenase (GAPD/GAPDH) and plays a role in microtubule dynamics in the early secretory pathway. This kinase is found to be necessary for BCL-ABL-mediated resistance to drug-induced apoptosis and therefore protects leukemia cells against drug-induced apoptosis. There is a single exon pseudogene mapped on chromosome X. [provided by RefSeq, Jul 2008] (NCBI Entrez Gene Database, 5584)

Link: https://ncbi.nlm.nih.gov/gene/5584
Set type: gene perturbation
Association: gene-gene associations by differential expression of gene A following perturbation of gene B
Measurement: gene expression by L1000 assay

Increased expression (250):
BAMBI, TXNDC9, CEMIP, CXADR, THBS2, SDC1, SERPINB6, NNMT, MNAT1, HOPX, RPS4Y1, KRT7, EIF5A, EIF1AY, GPX1, MAL, AHCY, TUBB2A, PCSK1N, MBOAT7, GALNT14, IFI27, NEBL, SELENOW, GNAS,
QPCT, HDAC9, CD59, ASS1, SLC5A6, ECM1, SNCA, ITM2C, NPAS2, NVL, MSMB, NDUFA9, DNAJC12, ACTA2, LBH, MIA, S100A14, POPDC3, KRT20, ACAA1, KRT5, LGMN, ZNF544, ELF3, STEAP1,
MME, MMP1, BAX, VIM, VRK3, CAMK2N1, NQO1, KDM5D, FABP7, GMDS, ETHE1, EIF4E2, COX7A2L, TRIM14, TSPAN1, TSPAN4, TSPO, PLS3, STON1, RGS10, PSME1, THBS1, GPRC5A, XPO7, SLC34A2,
COL11A1, SUGCT, CRYBG1, CCDC85B, CD58, SLC44A4, HLA-DQA1, SCGB1A1, TM7SF3, CLDN10, HSD17B11, P2RX5, BHLHE41, IGLL1, KRT8, CCL20, PPP1R3C, GAPDH, ISG20, SCNN1B, KRT13, TMEM160, SEMA5A, CXCL14, CYP4B1,
CYBA, SPARC, NARF, TAGLN2, NEDD9, NFE2L2, LGALS13, SPOCK1, EAF2, PSMA5, INA, COL2A1, CEP15, S100A10, DNAJB1, ASB9, COG7, RPP40, HSPA8, TEX10, TP53I3, MELK, TRIAP1, COPS7A, BTF3P11,
RFTN1, SCO2, CDH1, PSCA, PCOLCE2, ATP5F1E, ALDH5A1, CLIC5, MISP, BBOX1, PLGRKT, OAS1, TSLIG3A, BPHL, PLK1, FERMT1, SEL1L3, GPN1, DDIT3, EPRS1, PSMA6, TMED9, INHBA, KRT6A, POLR2L,
CYB5R1, UBE2L6, ERGIC3, LMCD1, RUVBL2, MXRA7, UROS, PGAP3, TRIM29, CASP7, MRPS2, DNAJC15, RCAN1, AMIGO2, FASN, KRT15, SIGIRR, ORC4, AP1S1, ARHGAP15, MT1X, PITX3, CYB561, TSEN2, SPR,
TYRP1, ECHS1, TSEN34, IPO13, E2F2, ADD3, IFI6, COX5B, EPCAM, SMAGP, RRAS2, LAD1, CRYM, SDHAF3, A2M, S100A7, IFT20, DPEP1, L1CAM, WFDC1, LGALS9, DENND2D, VAMP8, EEF1B2, ACP5,
CDH6, MLF1, DCHS1, UXS1, DOK5, DPH5, DEPP1, PAMR1, PHLDA2, RPL36, EXOSC5, ARPC1B, PLEKHJ1, CST1, SQOR, CBR3, GSTO1, SP110, RHOBTB1, UBAP2, DDX3Y, ETV4, AQP3, DHDDS, MDH1,
RFNG, GNLY, CXCL8, CCL5, BPIFA1, COX5A, LGALS1, SERPINA3, MRPS16, MBL2, RHOC, UGP2, IFIT1, SLC1A1, FKBP1B, ATRAID, NR1D2, LILRA4, MRPL23, TFPT, PLPPR4, POLR1D, CYB5A, TMEM14B, CRELD2

Decreased expression (249):
CA2 MAFB ANO1 SELENOP LEF1 F13A1 CPE GOLM1 STC2 IL6ST CD14 ALDH1A2 MAN2A1 COL15A1 SFRP1 CTSG SPARCL1 SCGB1D2 EIF4G1 AZGP1 PLBD1 ANXA3 SLC1A3 ZNF423 RPS6KA5
ZFP36L1 ACSL1 SLC39A6 XIC FCER1G LRIG1 COL4A5 RESF1 DMXL2 ITGA6 CBX1 MMP2 ZMIZ1 PFKFB3 WSB1 IGF1 PHACTR2 IGFBP5 FBN1 PCSK5 CD163 EGR1 NBPF10 ZEB1 CUX1
ERBB4 CHD9 G0S2 TLE4 HACD3 RUFY3 YAP1 KANK2 SLC16A1 TASOR2 SERPING1 GNA11 COL6A1 DDR2 BRD4 BCL6 PER3 NOVA1 QKI DNAJA3 GAB2 ITPRID2 HMGB2 SLC38A1 PLXDC1
ENPP2 GATM HNMT CBS WDFY3 ABAT TLK2 MS4A4A NCOA2 CDA ZFPM2 TBC1D9 H1-0 HECA C1QA ZNF91 ITGAM CHSY1 CD164 PNISR GRIA2 SCARB2 DST MNDA PIP
COL14A1 PCNA RTN3 TPBG ARID4B SMC1A CLU RTN2 MYOF CPB1 DLG1 PCSK6 C5AR1 CRTC3 UPF3B TNC TCERG1 RASSF2 RAD23B KIF5B SERPINB8 DIXDC1 CSNK1A1 CCL4 CITED2
HSPA9 FGL2 BTBD3 ACKR3 GBP1 CD93 BLTP1 TCN1 BTG2 AHCYL1 ZBTB18 SLIT2 CPVL ZZEF1 SLC46A3 FNDC3A DNMT1 ELANE DDX3X CTSH GPRC5B STAM CTSL CD40 GPC3
KIF1B THAP9-AS1 MPPED2 TSC22D2 MAML1 COL6A2 FRS2 ZCCHC14 MACF1 PPFIA1 PNN CENPC CHD7 GALNT7 CAV1 SLC27A3 WLS ZMYND11 ENTPD1 ANK2 SPRY1 NFIC GOLIM4 MAF ACTC1
PPIC LEPR RGCC RARA PLTP NR4A2 ANKRD17 S100A12 SCGB2A2 SOCS1 HYOU1 PMP22 TYMS PAX6 GEM IGHMBP2 NNT DOCK9 IRS1 HIC2 IQGAP2 EGFR ANKRD12 GALNT12 ADAM10
IFI30 SIK3 IDE EGR2 SRSF1 ANKS1A PRKCB ENPP4 REC8 GAS7 GOLGA8A BBS1 TACC1 DENND5A TRIB3 PTPRE PTGER3 CDS1 FOXO1 PDGFC TCF4 CRYBG3 ITPR1 ANPEP ELP1
KLF9 YTHDC1 FCGR2A NAV3 NIT1 CCL8 HK3 CANX HSD11B1 ARGLU1 TENT4A FGFR1 PPP4R3A TLR1 JMJD1C BASP1 SETBP1 RCBTB1 RAD51C GPR37 DNMBP ARMCX3 NEAT1 FBXL12
